FLOT2
Homo sapiens, CM4AI KOLF21J CRISPRi Gene Perturbation Atlas, Harmonizome

Up-regulated genes (292):
ABCC5 ABCG5 ACE2 ACER1 ACOT4 ACTL8 ACTN2 ADGRE3 ADH4 AGO1 AIPL1 AKR1C1 AKR7L ALKAL1 ANKRD30A ANKRD45 ANKRD7 ANKS4B APH1A ASB9 ATP10B AUP1 B3GNT8 BCO1 C11orf91
C1orf167 C2 C3orf80 CABP4 CACNA1H CACNA2D4 CALHM4 CALM1 CBLB CCDC97 CCL27 CCR8 CD52 CD68 CD69 CELA2B CEP43 CES4A CETN1 CFAP184 CHEK1 CLCA4 CLEC5A CLIP4 CLPX
CLTA CMTM5 CNDP1 COL4A3 COLEC10 CPB2 CPEB2 CPO CRB1 CSNK2A3 CTXND1 CTXND2 CXCR4 CYBB CYP7A1 DAW1 DLX3 DMP1 DNAAF6 ELAVL3 ENPP6 EOLA1 EPHB3 EPN3 EREG
EVPLL EXOSC7 FADS6 FAM135B FAM161B FAM43B FAM90A26 FBXO27 FGR FOXN4 FRRS1L FTL FUBP1 FUT4 FXR1 GGT5 GNLY GOLGA8T GPD1 GPR12 GPR78 GPRC6A GRAP GRIN2B GRM1
GSTT4 GUCY1A1 H2BC12L H2BC3 H3C14 H4C14 HCRT HCST HEY1 HEY2 ID1 IFNL1 IL19 IL2RB IL2RG INSRR ITGAD ITGB6 KCNA5 KCNC1 KCNE4 KCNMB1 KHDC3L KIAA1549L KLHL5
KLK4 KLK6 KLLN LAMTOR5 LCN15 LDB3 LGALS12 LONRF2 LOX LOXL4 LRRC73 LRRD1 LRRN4CL LTB LYNX1 LYPD5 MAEL MAMDC2 MAMSTR MAPK11 MAST2 MCM6 MEFV MEIOSIN MMP28
MOV10L1 MROH8 MSC MTCL3 MTMR12 MUC5B MYH6 MYL12A MYMK MYO16 NELL1 NEU3 NIPSNAP2 NLRC4 NOTCH2NLB NOX1 NTSR2 NUPR1 NYX OGFOD2 OR2A7 OR2L2 OR52I2 OR9H1 OTOS
OXT P2RX2 PABPC1L2A PADI1 PADI3 PAEP PAG1 PAN3 PCDHB10 PCDHGA7 PDXP PDZD2 PDZD7 PHACTR3 PHF24 PI16 PICK1 PLEKHB2 PLEKHG3 PLEKHS1 PLIN1 PLXNC1 POLR3F POTEJ PPP1R11
PPP1R27 PRH2 PROC PRSS37 PSMA8 PSMC5 PTPRH PXK QARS1 QRICH2 RAG1 RASL11A RASSF10 RBM48 RBP4 REEP3 REN RESF1 RGS8 RHEBL1 RHOBTB2 RHOXF2B RNASE4 RNASE6 RNF39
RPS10 RSPH10B2 RSPO3 S100B SEMG1 SERINC4 SERPINE1 SERTM1 SFTPD SH2D7 SIGLEC14 SIM1 SLC10A5 SLC12A3 SLC25A45 SLC35A2 SLC5A2 SLC5A3 SLC6A13 SLC6A17 SLC6A3 SMIM15 SMO SOX1 SPAM1
SPATA31G1 SPDYE8 SPINK4 SPMIP9 SPX SRD5A2 SSTR5 STS SYNM TBXA2R TEX29 THSD8 TIMM29 TMEM106C TMEM132C TMEM139 TMEM150B TMEM167B TMEM225B TMEM233 TMEM238L TMPRSS11E TMPRSS3 TNFRSF13B TPH1
TPO TRIM55 TRPM8 TTLL8 TTLL9 TXLNB UBL5 UQCRFS1 USP50 VSTM1 VWA7 WDR97 ZFP30 ZMYND10 ZNF541 ZNF786 ZNF823
